Organism: Homo sapiens
Source: Enrichr library LINCS L1000 Chem Pert
Set type: genes differentially expressed after treatment with a drug or compound
Resource: https://clue.io/

Up-regulated or higher (39):
- ADAMTS2 (ADAM metallopeptidase with thrombospondin type 1 motif 2)
- APOA1 (apolipoprotein A1)
- ATP2B1 (ATPase plasma membrane Ca2+ transporting 1)
- AURKA (aurora kinase A)
- B9D2 (B9 domain containing 2)
- BCAT1 (branched chain amino acid transaminase 1)
- CALU (calumenin)
- CBFA2T2 (CBFA2/RUNX1 partner transcriptional co-repressor 2)
- CBLB (Cbl proto-oncogene B)
- CCHCR1 (coiled-coil alpha-helical rod protein 1)
- CHD7 (chromodomain helicase DNA binding protein 7)
- CLINT1 (clathrin interactor 1)
- CMAS (cytidine monophosphate N-acetylneuraminic acid synthetase)
- CTRB2 (chymotrypsinogen B2)
- DICER1 (dicer 1, ribonuclease III)
- DYRK1B (dual specificity tyrosine phosphorylation regulated kinase 1B)
- EI24 (EI24 autophagy associated transmembrane protein)
- ENDOU (endonuclease, poly(U) specific)
- EPHX2 (epoxide hydrolase 2)
- ERG28 (ergosterol biosynthesis 28 homolog)
- ESR1 (estrogen receptor 1)
- FAM234B (family with sequence similarity 234 member B)
- FN1 (fibronectin 1)
- HLTF (helicase like transcription factor)
- INPP4B (inositol polyphosphate-4-phosphatase type II B)
- IPO7 (importin 7)
- ITCH (itchy E3 ubiquitin protein ligase)
- KARS1 (lysyl-tRNA synthetase 1)
- KIR3DL1 (killer cell immunoglobulin like receptor, three Ig domains and long cytoplasmic tail 1)
- MPP3 (MAGUK p55 scaffold protein 3)
- NALF2 (NALCN channel auxiliary factor 2)
- NOX4 (NADPH oxidase 4)
- PGRMC1 (progesterone receptor membrane component 1)
- PNLIPRP2 (pancreatic lipase related protein 2 (gene/pseudogene))
- RNPS1 (RNA binding protein with serine rich domain 1)
- TBC1D1 (TBC1 domain family member 1)
- TCF12 (transcription factor 12)
- TM4SF1 (transmembrane 4 L six family member 1)
- ZNF586 (zinc finger protein 586)

Down-regulated or lower (28):
NRG1 TCERG1 CEP85 RFX5 HSPA1A HHLA1 DLG5 ALG12 LYRM9 CAB39 UBR5 YWHAQ FSTL3 HCG4B WASHC4 GATA3 GRB10 EPAS1 JPT2 TJP1 CX3CR1 TCF20 NMT1 ADO ELAC2
MBNL1 HELZ ATXN2L

Gene set: CPC008 MCF7 6H-BRD-K05549170-10.0
